Organism: Homo sapiens
Source: Harmonizome dataset CMAP Signatures of Differentially Expressed Genes for Small Molecules
Set type: small molecule perturbation
Association: gene-small molecule associations by differential expression of gene following small molecule perturbation
Measurement: gene expression by microarray

Increased expression (100):
- ADM (adrenomedullin)
- AKR1C1 (aldo-keto reductase family 1 member C1)
- AKR1C2 (aldo-keto reductase family 1 member C2)
- ALCAM (activated leukocyte cell adhesion molecule)
- ALOX15 (arachidonate 15-lipoxygenase)
- ANXA1 (annexin A1)
- AP5Z1 (adaptor related protein complex 5 subunit zeta 1)
- AQP3 (aquaporin 3 (Gill blood group))
- ARHGAP35 (Rho GTPase activating protein 35)
- ATF3 (activating transcription factor 3)
- BCL2L11 (BCL2 like 11)
- BDKRB2 (bradykinin receptor B2)
- BHLHE40 (basic helix-loop-helix family member e40)
- BMERB1 (bMERB domain containing 1)
- BORCS6 (BLOC-1 related complex subunit 6)
- CA11 (carbonic anhydrase 11 (inactive))
- CACNB2 (calcium voltage-gated channel auxiliary subunit beta 2)
- CBX8 (chromobox 8)
- CCNG2 (cyclin G2)
- CDK5R1 (cyclin dependent kinase 5 regulatory subunit 1)
- CEMIP (cell migration inducing hyaluronidase 1)
- CEP164 (centrosomal protein 164)
- CGA (glycoprotein hormones, alpha polypeptide)
- CHPF (chondroitin polymerizing factor)
- CYP1A1 (cytochrome P450 family 1 subfamily A member 1)
- DDIT4 (DNA damage inducible transcript 4)
- DNAJC12 (DnaJ heat shock protein family (Hsp40) member C12)
- DTX2P1-UPK3BP1-PMS2P11 (DTX2P1-UPK3BP1-PMS2P11 readthrough, transcribed pseudogene)
- DUSP4 (dual specificity phosphatase 4)
- DVL2 (dishevelled segment polarity protein 2)
- E2F5 (E2F transcription factor 5)
- EGR1 (early growth response 1)
- FADS3 (fatty acid desaturase 3)
- FKBP14 (FKBP prolyl isomerase 14)
- FOS (Fos proto-oncogene, AP-1 transcription factor subunit)
- FOXO1 (forkhead box O1)
- GEM (GTP binding protein overexpressed in skeletal muscle)
- GEMIN8 (gem nuclear organelle associated protein 8)
- GK3 (glycerol kinase 3)
- GLRX (glutaredoxin)
- H1-2 (H1.2 linker histone, cluster member)
- H2BC11 (H2B clustered histone 11)
- H2BC4 (H2B clustered histone 4)
- HERC5 (HECT and RLD domain containing E3 ubiquitin protein ligase 5)
- HFE (homeostatic iron regulator)
- HIPK2 (homeodomain interacting protein kinase 2)
- HMGCS1 (3-hydroxy-3-methylglutaryl-CoA synthase 1)
- HMOX1 (heme oxygenase 1)
- ICAM1 (intercellular adhesion molecule 1)
- IFIT1 (interferon induced protein with tetratricopeptide repeats 1)
- IGHG1 (immunoglobulin heavy constant gamma 1 (G1m marker))
- IL27RA (interleukin 27 receptor subunit alpha)
- INSIG1 (insulin induced gene 1)
- IRF1 (interferon regulatory factor 1)
- IRS2 (insulin receptor substrate 2)
- ISG20 (interferon stimulated exonuclease gene 20)
- KLHL24 (kelch like family member 24)
- LDLR (low density lipoprotein receptor)
- LPIN1 (lipin 1)
- LYRM9 (LYR motif containing 9)
- MAFF (MAF bZIP transcription factor F)
- MAPK11 (mitogen-activated protein kinase 11)
- MAX (MYC associated transcriptional regulator X)
- MPP2 (MAGUK p55 scaffold protein 2)
- NDRG1 (N-myc downstream regulated 1)
- NR3C1 (nuclear receptor subfamily 3 group C member 1)
- OASL (2'-5'-oligoadenylate synthetase like)
- OSGIN1 (oxidative stress induced growth inhibitor 1)
- OTUD4 (OTU deubiquitinase 4)
- PDE4DIP (phosphodiesterase 4D interacting protein)
- PDLIM5 (PDZ and LIM domain 5)
- PEX16 (peroxisomal biogenesis factor 16)
- PITPNM1 (phosphatidylinositol transfer protein membrane associated 1)
- PMAIP1 (phorbol-12-myristate-13-acetate-induced protein 1)
- PRLR (prolactin receptor)
- PRRG4 (proline rich and Gla domain 4)
- PRSS16 (serine protease 16)
- RPS3A (ribosomal protein S3A)
- SAT1 (spermidine/spermine N1-acetyltransferase 1)
- SFXN3 (sideroflexin 3)
- SH3BP2 (SH3 domain binding protein 2)
- SLC7A11 (solute carrier family 7 member 11)
- SMAD3 (SMAD family member 3)
- SOWAHC (sosondowah ankyrin repeat domain family member C)
- SOX9 (SRY-box transcription factor 9)
- SRCAP (Snf2 related CREBBP activator protein)
- SSBP3 (single stranded DNA binding protein 3)
- SUGP1 (SURP and G-patch domain containing 1)
- SUN1 (Sad1 and UNC84 domain containing 1)
- TRIM2 (tripartite motif containing 2)
- TRIM29 (tripartite motif containing 29)
- TRPV1 (transient receptor potential cation channel subfamily V member 1)
- TSPYL2 (TSPY like 2)
- VEGFA (vascular endothelial growth factor A)
- VIPR1 (vasoactive intestinal peptide receptor 1)
- WIPI1 (WD repeat domain, phosphoinositide interacting 1)
- YIPF4 (Yip1 domain family member 4)
- ZNF204P (zinc finger protein 204, pseudogene)
- ZNF350 (zinc finger protein 350)
- ZNF444 (zinc finger protein 444)

Decreased expression (100):
- ACSF2 (acyl-CoA synthetase family member 2)
- ACTN4 (actinin alpha 4)
- ACVR2A (activin A receptor type 2A)
- AKAP12 (A-kinase anchoring protein 12)
- ARHGEF26 (Rho guanine nucleotide exchange factor 26)
- ATP13A2 (ATPase cation transporting 13A2)
- BRIP1 (BRCA1 interacting DNA helicase 1)
- C1orf56 (chromosome 1 open reading frame 56)
- CCDC15 (coiled-coil domain containing 15)
- CCNE1 (cyclin E1)
- CDCA4 (cell division cycle associated 4)
- CENPB (centromere protein B)
- CENPC (centromere protein C)
- CIDEC (cell death inducing DFFA like effector c)
- CLIP4 (CAP-Gly domain containing linker protein family member 4)
- CLSPN (claspin)
- CTDP1 (CTD phosphatase 1)
- DGKE (diacylglycerol kinase epsilon)
- DNAJC24 (DnaJ heat shock protein family (Hsp40) member C24)
- DOCK1 (dedicator of cytokinesis 1)
- DYNC2I1 (dynein 2 intermediate chain 1)
- DYRK3 (dual specificity tyrosine phosphorylation regulated kinase 3)
- E2F8 (E2F transcription factor 8)
- EIF5A2 (eukaryotic translation initiation factor 5A2)
- FAM50B (family with sequence similarity 50 member B)
- FAM86C1P (family with sequence similarity 86 member C1, pseudogene)
- FBRS (fibrosin)
- GINS4 (GINS complex subunit 4)
- GJA1 (gap junction protein alpha 1)
- GRTP1 (growth hormone regulated TBC protein 1)
- HLA-DRB1 (major histocompatibility complex, class II, DR beta 1)
- HOXC11 (homeobox C11)
- HSD17B11 (hydroxysteroid 17-beta dehydrogenase 11)
- HSPA2 (heat shock protein family A (Hsp70) member 2)
- ID2 (inhibitor of DNA binding 2)
- INCENP (inner centromere protein)
- ITPKB (inositol-trisphosphate 3-kinase B)
- KCNK15 (potassium two pore domain channel subfamily K member 15)
- KCNMB4 (potassium calcium-activated channel subfamily M regulatory beta subunit 4)
- KCTD20 (potassium channel tetramerization domain containing 20)
- KRT86 (keratin 86)
- LCP1 (lymphocyte cytosolic protein 1)
- LOC100287590
- LOC257152
- LOC730101 (uncharacterized LOC730101)
- LRRC61 (leucine rich repeat containing 61)
- MAD1L1 (mitotic arrest deficient 1 like 1)
- MANSC1 (MANSC domain containing 1)
- MAP1S (microtubule associated protein 1S)
- MAP3K14 (mitogen-activated protein kinase kinase kinase 14)
- MAP3K20 (mitogen-activated protein kinase kinase kinase 20)
- MAPK12 (mitogen-activated protein kinase 12)
- MINDY3 (MINDY lysine 48 deubiquitinase 3)
- NALF2 (NALCN channel auxiliary factor 2)
- NAP1L2 (nucleosome assembly protein 1 like 2)
- NDUFAF7 (NADH:ubiquinone oxidoreductase complex assembly factor 7)
- NKAIN1 (sodium/potassium transporting ATPase interacting 1)
- NOC2L (NOC2 like nucleolar associated transcriptional repressor)
- NRGN (neurogranin)
- OTUD3 (OTU deubiquitinase 3)
- P2RY6 (pyrimidinergic receptor P2Y6)
- PAQR3 (progestin and adipoQ receptor family member 3)
- PCDHA6 (protocadherin alpha 6)
- PCDHB3 (protocadherin beta 3)
- PGGT1B (protein geranylgeranyltransferase type I subunit beta)
- PGS1 (phosphatidylglycerophosphate synthase 1)
- PIP5K1C (phosphatidylinositol-4-phosphate 5-kinase type 1 gamma)
- PLCB3 (phospholipase C beta 3)
- PLCXD1 (phosphatidylinositol specific phospholipase C X domain containing 1)
- POP1 (POP1 ribonuclease P/MRP subunit)
- PPP1R3C (protein phosphatase 1 regulatory subunit 3C)
- PRR15L (proline rich 15 like)
- RAC3 (Rac family small GTPase 3)
- RAD54L2 (RAD54 like 2)
- RBM14 (RNA binding motif protein 14)
- RHPN1-AS1 (RHPN1 antisense RNA 1)
- RIBC2 (RIB43A domain with coiled-coils 2)
- RTL10 (retrotransposon Gag like 10)
- SCML2 (Scm polycomb group protein like 2)
- SEC22A (SEC22 homolog A, vesicle trafficking protein)
- SGK1 (serum/glucocorticoid regulated kinase 1)
- SH3GL1 (SH3 domain containing GRB2 like 1, endophilin A2)
- SLC20A2 (solute carrier family 20 member 2)
- SLC25A22 (solute carrier family 25 member 22)
- SLC8B1 (solute carrier family 8 member B1)
- SNRPF (small nuclear ribonucleoprotein polypeptide F)
- STARD5 (StAR related lipid transfer domain containing 5)
- STRN (striatin)
- SULT2B1 (sulfotransferase family 2B member 1)
- SYT17 (synaptotagmin 17)
- TBC1D31 (TBC1 domain family member 31)
- TTLL1 (TTL family tubulin polyglutamylase complex subunit L1)
- UBXN8 (UBX domain protein 8)
- VASH1 (vasohibin 1)
- WDR4 (WDR4 tRNA N7-guanosine methyltransferase non-catalytic subunit)
- XK (X-linked Kx blood group antigen, Kell and VPS13A binding protein)
- XRCC3 (X-ray repair cross complementing 3)
- ZBTB3 (zinc finger and BTB domain containing 3)
- ZMAT5 (zinc finger matrin-type 5)
- ZNF557 (zinc finger protein 557)

Gene list: prochlorperazine-995
